# Membrane Store-Operated Calcium Entry GSE157200 1

Organism: Mus musculus
Source: Enrichr library RNAseq Automatic GEO Signatures Mouse
Set type: genes differentially expressed between conditions of a GEO RNA-seq study

Up-regulated or higher (250):
Myo5a, Xk, Plekhg1, Dok2, Smc2, Igha, Syne1, Mpo, Rnaseh2b, Hvcn1, A630001G21Rik, Selenoh, Cux2, Gatm, Cybb, Agap1, Dpysl2, Plxnb3, Golim4, Pabpc1l, Ly6a2, Srrt, Hsd11b1, Cebpe, Ms4a3,
Ndufa5, Birc5, Fam219a, Ccn4, Ubiad1, Glo1, H2-DMa, Rdh14, Phactr2, Bysl, Gm10108, Ass1, Cd79b, Asf1b, Serpinb6a, Lsm5, Gabbr1, Eif4e3, Rtkn2, Prtn3, Rps3a3, Nkg7, Ctsg, Nsdhl, GM10718,
Phlda1, Rin2, Stim2, Smco1, Hsd17b7, Rfc4, Rpl39-ps1, Ubfd1, Crip1, Ppa1, Ly6c2, Rhou, Spef2, Axl, Cdk1, Tbc1d22b, Pxylp1, Slc31a2, Slc11a2, Ptgr1, AC132444.6, Klhl5, Kif22, Irf8, Abca13,
Serpinb1a, Ndufv3, BC035044, Ube2c, C1qb, Sntb2, Creb3l1, Cenpt, Ranbp9, Ppm1m, Anxa5, Ppp1r42, Commd10, Atp10d, Ltf, Tmem216, Abcb6, AW209491, Slc67a2, Tal2, Mgst2, Gm12366, Csta1, Magohb, Tmem97,
Lims1, Zbtb35, Cpq, Tipin, Utp14b, Prr12, Spc24, Hmbox1, Rrm2, Cd55, Rpusd4, Dera, Camp, Chaf1b, Cdca3, Anxa2r1, Gbe1, Tmem45a2, Ifitm6, Lmo2, Daam1, Hal, Rpl22l1, Vim, Igf1,
Csnk2a2, Fbxw17, Nusap1, Lta4h, Ncam1, Msmo1, Spc25, Fam241a, Gm5559, Inhba, Olfml2b, Nup43, Esco2, Glcci1, Pclaf, Dach1, Pbk, Orc6, Capg, Trac, Chil3, Ift27, Tomm40l, Immp1l, Idi1,
Mlkl, Vcam1, Ngp, Cxcr6, Hmgb3, Trp53inp2, Lbp, Ifrd1, Prim1, Cit, C1qa, Ffar2, Dennd1a, Ggta1, Paics, Sft2d1rt, Smc6, Stmn1, Zswim6, Adpgk, Arb2a, Cox7c-ps1, Gm9385, Gm20775, Myb,
Wdr4, Tnnt1, Ccdc28a, Tinagl1, Alg8, Anxa3, Shmt1, Mphosph6, Zbed6, Slc35b4, Siglec1, Map4k3, Mcm5, Sec16b, Gm2810, Tmsb10, Tst, Osbpl11, Ncaph, Pnpla8, Nme6, Hdac8, Mlst8, Lct, Zfp382,
Shcbp1, Serpinb10, Nab1, Ankrd50, Gm9761, Tmsb10b, Ccr2, Sptbn1, Elane, Lhfpl2, Zbed4, Stfa3, Tob1, Ldlr, Grap, Nup205, Slf1, Zfp54, AW822252, Pcp4, Tmsb15l, Cdk2, Ints1, Gm5518, Slc25a4,
Gmds, Mrpl45, Ly75, Osbpl1a, Lyve1, Cdkn3, Nrp1, Fbxo34, H2-Ab1, Tmem256, Gp1bb, Pld4, Reck, Fcnb, Rpl19-ps1, Pam16, Ccnb1, Ms4a4b, Eef1akmt1, Chil5, Orm1, Tspan4, Tacc3, Epx, Dstn

Down-regulated or lower (250):
Adgre5, Serac1, Ubqln4, Cd274, Casp9, Bloc1s5, Rpl17-ps10, Rps27rt, Tgoln1, Dus1l, 9930012K11Rik, Tmem229b, Mpzl3, Bco2, Pi4ka, Anxa6, Bcl2a1b, Ccrl2, Nagpa, Naa40, Arhgap5, Helb, Il1b, Tgfbr1, Zfp874a,
Cxadr, Fchsd1, Spata13, Kif23, Ahnak, Sirpb1a, Eeig2, Fgl2, Ddb1, Usp54, Zfand1, Prkag2, Gm18537, Ptafr, Gm15267, Clec7a, Nrm, Cd101, Gm8741, Pla2g7, Arrdc3, Gm16580, Itgal, L3mbtl2, Piwil2,
P2ry14, Gm6900, Arf2, Igfbp6, Gpr146, Rfx2, Ddrgk1, Slc43a2, Brat1, Ccdc134, Eps8, Slc20a1, Ppp1r15a, Dipk1a, Slco4a1, Cd244a, Coro1c, Csf1r, Klf10, Zfp715, Clec4n, Cipc, Adam30, Gcnt2, Il4ra,
Abca1, Arrdc4, Fbxo38, Sgsm3, Bhlhe40, Ccl4, Tnfrsf23, Qrsl1, Zcchc10, Map4k1, Ifngr1, Bcl2l11, Exosc5, Syt11, Smarcc1, Rnf220, Slc36a4, Cxcr3, Gm15459, Ift70a2, Eif3a, Ggct, Iqce, Egr2, Isyna1,
Kansl3, Pkd1, Thbd, Slc37a2, Camk2a, Surf6, Epm2aip1, Steap4, Lsm7, Txndc15, Mdc1, Pals2, Plpbp, Gm37601, Nlrp1a, Rpl14-ps1, Top3a, Oat, Otulinl, Cbx7, Tnfrsf1b, Bambi, Krt80, Nmt2, Pmaip1,
Nr2c2ap, Metrnl, Rasa3, Pcbd2, Arhgap26, Nr4a1, M1ap, Rtn4ip1, Tagln2, Gaa, Odc1, Nrde2, Cse1l, Il1rap, Nol11, Srfbp1, Csf1, B9d2, Efcab5, Atf3, Polr2b, Seh1l, Catip, Gpkow, Afap1,
Il13ra1, Tmem91, Zscan22, Rpl36a-ps2, Ctsa, Treml4, Vps33a, RP24-560O24.2, Cntd1, Lifr, Ninj1, Slc40a1, Abcg3, Or2r2, Grk5, Tgm2, Zswim7, Rab11b-ps2, Pigo, Icam1, Gtf3a, Proz, Gm8203, P2ry13, Polr1c,
Slc26a11, C3ar1, Fyttd1, Plekho2, Gad1-ps, AI597479, Flt3, Spry2, C130050O18Rik, Pomk, Lair1, Ppt1, Cd8a, Slc44a2, Dusp18, Als2, H2-Q10, Mterf1a, Ubac1, Gss, Gm13597, Tgif1, Gm7609, Myadm, Rgs10,
Hsdl1, Prr5l, Sec31a, Itgax, Chlsn, Zfp595, Gm45140, Lipa, Prkch, Gngt2, Dad1, Papss1, Selenos, Apoe, Gfi1b, Orai3, Matr3, Csf3r, Slc10a1, Dnajb2, Gm15710, Tspan2, Gpr35, Itgb7, Tm9sf4,
Ctc1, Zfp263, Abi3, Ddx10, Prkab2, Sgsh, Tes3-ps, Dusp16, Ddx25, Gm10163, Hspa2, Gm10045, Osgin1, Prss2, Alox15, H4c8, Bcl2a1a, Trmt10c, RP24-243J4.5, Gm2a, Itga4, Nfxl1, P2ry12, Sirpb1c, Cass4

Study: GSE157200
